Organism: Homo sapiens
Source: Harmonizome dataset Tahoe Therapeutics Tahoe 100M Perturbation Atlas
Set type: drug perturbation
Association: gene-drug perturbation associations by differential expression of gene following drug perturbation
Measurement: gene expression by RNA-seq

Increased expression (100):
FBN1 COL3A1 AHNAK TMSB10 AUTS2 MT2A COL1A2 PLAT FNDC3B FLNB TNIP1 COL5A2 APP NHS DCBLD2 PSD3 ERRFI1 OGA DPYSL3 SPARC GPC6 SOD2 FTH1 ZBTB20 STAT1
HNRNPU AKAP12 AKT3 KCNMA1 PRELID2 ATP13A3 ARL15 GLIS3 PARP14 SBF2 SEPTIN9 SPTBN1 SLC22A23 VPS13C HSP90AB1 BNIP3L CDC42BPA DENND5A GLS2 SDC4 ADAR LUC7L3 WWTR1 STC1 FRMD5
MYL6 PICALM SVIL MYH9 EHBP1 FBXL7 CALM1 NAP1L1 SP3 KIFAP3 DCAF6 NT5C2 CD46 TDRD7 CD44 BACE2 OPTN CDH2 PTMA AFDN DHRSX PPFIBP1 ANKRD36 HIVEP3 COL7A1
LOXL2 NFE2L1 ITGB1 ABI1 MTSS1 EIF4A1 YWHAQ NPM1 PPP1R12B TRIM22 WDFY1 HUWE1 C1GALT1 CHD9 EIF2AK2 LINGO2 ZNF148 FCHSD2 TGFBR1 PCM1 MYOF ATXN1 RUNX1 VMP1 AKAP13

Decreased expression (100):
GAPDH PODXL IGFBP3 HSPA5 TRIO CSTB ABI3BP LOX FN1 MAP1B NDRG1 HSP90B1 CCND1 ABL2 ADAMTS6 ZFP36L1 CDH13 KCNQ5 PDIA3 LDHA S100A6 IFIT2 TPM4 EGFR S100A10
DCLK2 P4HB RAB7A COL5A1 LMNA SLC38A1 SLC39A11 ABCA1 MYADM FOSL1 HS3ST3A1 ZC3HAV1 TAGLN2 IFIT3 PBX3 RPS6KA2 IARS1 VIM ZMYND8 PFN1 RND3 GOLGA4 SAMD9 GBE1 DKK3
SQSTM1 PRKAG2 MSI2 PKM VDAC1 ZMIZ1 ITGA3 RPL35A RTN4 MARCKS HILPDA CDC42EP3 LOC112694756 RABGEF1 ULK1 HSPA9 TAX1BP1 IL7R GADD45A FTL TIMP2 PLXNA2 NEDD4 SORBS2 SUCNR1
ADARB1 CALR MAP1LC3B JUN ITGA5 ERO1A MACF1 LIMS1 DDIT4 ADM GFPT1 MEIS2 GARS1 S100A11 RIGI SEPTIN7 ARPC2 CACNA2D3 HSPB1 EGR1 ADAM9 FLT1 PSMD14 ARHGEF10 EEF1G

Set: Ivabradine (hydrochloride)_A-172
Ivabradine (hydrochloride) perturbation in A-172 cell line (Tahoe Therapeutics)
